# AD-00-ZK94_0.01uM

Organism: Homo sapiens
Source: Harmonizome dataset NIBR DRUG-seq U2OS MoA Box Gene Expression Profiles
Set type: drug perturbation
Association: gene-drug perturbation associations by differential expression of gene following drug perturbation
Measurement: gene expression by RNA-seq

Dose=0.01uM, 3-[(2,4-Dichlorophenyl)methylsulfanyl]-1,6-dimethylpyridazino[4,5-e][1,3,4]thiadiazin-5-one targeting GPR65 (Novartis, 2801217)

Increased expression (3):
- RPL23 (ribosomal protein L23)
- TMSB10 (thymosin beta 10)
- UQCRQ (ubiquinol-cytochrome c reductase complex III subunit VII)

Decreased expression (1):
TPRN

Link: https://pubchem.ncbi.nlm.nih.gov/compound/2801217
